S1PR2
Homo sapiens, Harmonizome dataset LINCS L1000 CMAP CRISPR Knockout Consensus Signatures

sphingosine-1-phosphate receptor 2. This gene encodes a member of the G protein-coupled receptors, as well as the EDG family of proteins. This protein participates in sphingosine 1-phosphate-induced cell proliferation, survival, and transcriptional activation [provided by RefSeq, Jul 2008] (NCBI Entrez Gene Database, 9294)

Link: https://ncbi.nlm.nih.gov/gene/9294
Set type: gene perturbation
Association: gene-gene associations by differential expression of gene A following perturbation of gene B
Measurement: gene expression by L1000 assay

Increased expression (250):
ALCAM, CXCL12, DEFB1, SFRP1, S100P, FGF13, ANXA1, HBB, UGT2B28, STOM, LMO2, TFPI, ADD3, CLU, RARRES1, S100A9, DAXX, GLDC, NT5E, CLDN10, PEG3, IMPDH2, IGFBP5, MME, CPVL,
EMX2, OXTR, MUC16, RCAN1, PDE4B, SCGB2A2, LY75, ITGB3, KRT23, DEPTOR, EYA2, GATM, SPARC, ALDH5A1, ID4, AKAP12, SH3YL1, BAZ1A, SELL, ADI1, CSGALNACT1, KRT15, HSPD1, CCNG1, TFAP2C,
NRN1, HAL, ACTA2, IFI27, AHCY, PALMD, PCTP, CP, CLEC11A, BID, ADIRF, S100A8, CANX, IGFBP2, AZIN1, CSTA, CYP2E1, XPO7, SERPINB9, EIF2S3, MYO1C, ANXA3, CFI, KLK6, SLC1A1,
RRAGD, CD200, CYP4B1, ASRGL1, ITIH3, ERAP2, IARS2, BMP7, RBMX, GPD1L, CLDN8, ANPEP, F5, ARHGEF6, DHTKD1, TSPYL5, NME4, SYT1, PTGES, MSMO1, PCCA, FAM171A1, NCOA4, WFDC2, MLF1,
ERGIC2, ARG1, SCGB1D2, GLUD2, FZD6, FKBP5, UCP2, AREG, TRIM22, HOMER1, TMT1A, PLG, RBMS1, TYMS, LRIG1, MFAP3L, CAV2, WBP1L, GREB1, TYRP1, KRT7, SNHG32, FOXG1, IVNS1ABP, EIF4B,
KRT13, RAPGEF2, EHHADH, AFF1, MSLN, PIGP, CDH2, COBL, SLC12A1, REEP5, STAT5B, TXNIP, DMAC2L, BRCA1, BCAT1, HSPB1, STK32B, AQP9, SEPHS1, AOX1, SMC2, BST1, GRAMD1C, CCL15, NBN,
XRCC5, EPAS1, CNIH1, SCGB2A1, BCL2A1, KLK10, EPRS1, PAH, KCNJ2, EGF, IL15, ERGIC3, ALB, RBBP4, CYRIA, TAF12, BACH2, ESR1, ADAMTS5, GGH, PPP3CA, UGP2, ASAP1, NEBL, B3GNT1,
HEBP2, CYP4F3, SAP30, JPT2, PEX3, NOLC1, SMARCC1, DDB2, MS4A3, TAF1D, SPRR3, DPY19L4, CRISP3, GALNT12, RPS26, NFIB, B3GALNT1, TWSG1, DPYD, RHCG, RNASET2, COX4I1, TFDP1, FUCA1, BLMH,
TSPAN31, NPL, VCAN, CLIC5, TAF9B, DDX11, KLK8, MMD, BBOX1, ATP5PD, ANKRD6, LY6D, CPD, SLC2A10, CTSK, TERF2, PSPC1, POU4F1, UGT2B4, PLCL1, PFDN5, ZNF185, BIRC3, PAK6, DIO1,
MNDA, SOX11, WASHC4, LXN, PCLO, PRPF4, EIF5A, ANO1, AHNAK, HPF1, CYP4A11, EDN3, EFCAB11, DAAM1, SLC15A2, GPR183, CD59, FIS1, TSPAN3, DAZAP2, ACAT2, ISLR, NIPSNAP1, ADAT1, PDHB

Decreased expression (248):
CHAC1, TIMM22, JCHAIN, PMP22, MICAL2, PLA2G2A, RHOBTB3, MAP7, SLC7A5, TPSAB1, SPINK1, TGFB1, SCG5, POSTN, MMP1, BSG, MFAP2, PGGHG, ASNS, RCAN2, AURKB, ELN, GNA11, CHKB, SOWAHC,
CCDC86, METRN, FN1, P3H2, PMM2, MTA1, IL32, WARS1, COL9A2, CD320, NDRG1, GJA1, NSMF, AGR2, SFRP4, MKNK1, EXT1, TMEM158, REG1A, TYMP, ADO, FASN, PLEKHM1, CREB1, TNFRSF17,
NVL, NOTCH1, CNPY3, LUM, COL4A5, HOPX, SMAD7, SUPV3L1, BMP2, PEG10, DMPK, SPATA20, CXCL13, CXCL9, ADM, TIMM44, CACNA2D2, ASPN, JMJD6, PTP4A3, FBLN1, COL16A1, PAX6, SLC38A1, TUBA4A,
RGS16, SNX7, AGT, SCAMP4, FOXF2, PCSK1, HDAC9, CHGA, IGHMBP2, TARS1, TRIB3, UPP1, AP3D1, RASL12, TLN1, DLGAP4, AKR1C2, GLS, GAL, ABCA2, DYNC1LI2, LGALS2, HES1, MBL2, SNAI2,
SLC2A6, CBX6, H2BC12, LIMCH1, MMP2, NAPA, SNRNP70, SMYD3, GCG, CLEC2B, S100A4, FST, SIRT3, WFDC1, COL4A6, NAV2, GPR35, LPCAT1, FZD2, CXCL14, MEN1, PGC, CCND1, GOLIM4, MED15,
SPINK4, SPINK2, CNOT3, NCOR2, NOP2, SFN, SKIC2, MNT, CAMTA2, CRLF1, PCGF1, CDC34, GEM, ARHGEF18, ABHD17A, LCP1, SCO2, NXN, TRIO, PON3, SNAP25, OLFML2A, SNHG14, RGS3, GBP1,
EHD2, WDR18, CGA, ANAPC2, ACTC1, PNPLA6, AXL, FAM30A, CTSE, ATP1A2, MARCHF6, SLC29A1, BCAT2, WDR7, ZZEF1, KLHDC3, TM4SF1, PHLDA2, GRK5, CADM1, PSMF1, CCL11, ACTN4, MAPK8IP3, AKAP8L,
DAPK3, AKR1C1, CTSZ, CST4, CTH, CAMKK2, HGS, GSTT1, WLS, RBCK1, CX3CR1, TENT4A, CPTP, TIMM13, BGN, ENAH, DDX39A, BTBD2, SEPTIN10, PHACTR2, HOXB13, SMTN, WASL, CDKN2A, LRRC15,
PPP1R14D, FBXO2, CNTN1, CALR, PSMD2, PLD3, MINK1, TUBB2A, TIMP3, AP5Z1, IL11, MLPH, SLC20A1, OSBPL10, RNF19B, SCGN, LHFPL2, PPFIA1, JAG1, CD8A, SLC25A22, INHBA, DPP4, TCEAL9, ITGA8,
PTK2B, COL6A2, SLC17A9, AKR7A3, MZB1, MED13, PAFAH1B1, AMDHD2, ZEB1, TNFRSF4, CA11, FTL, KHSRP, KCTD13, FOXA2, USP47, MAPKAPK2, CTNND1, SERPINF1, IPO13, DVL1, IRF8, TMC6
